Organism: Rattus norvegicus
Source: Enrichr library DrugMatrix
Set type: genes differentially expressed in rat or human cells and tissues after a compound
Resource: https://ntp.niehs.nih.gov/drugmatrix/

Up-regulated or higher (309):
Banf1, Gorasp1, Eef1b2, Slco1a1, Mpnd, Nnt, Eif2s1, Vps51, Rarres2, Slc19a2, C1h11orf58, Gys2, Pklr, Rnf5, Mtch2, Adora3, Smco4, Mmp2, Sec11a, Serpina11, Scarb1, Ivns1abp, Tmed7, Vamp4, Mat2b,
Atp5mc1, Lrpap1, Popdc2, Rpl39, Slpi, Cp, Hmga2, Chst10, Scp2, Rtl8a, Hacl1, Stap2, Npm1, Faap24, Glyatl2, Gdi2, Cfi, Stat2, Samm50, Cyp3a18, Naxe, Atp5f1a, Slc2a2, Mrpl15, Comt,
Cldn3, Sfr1, Cyp2c6, Rmnd5a, Pah, UGT1A6, Tln2, Spon2, Dgat2, Tmed2, Cltc, Mrps23, Mfsd2a, Rcl1, Pbld1, Prpsap2, Rps17, Fbp1, Polg2, Cpt1a, Capn15, Adh1c, Atp5po, Sec22b, Gnpnat1,
Slc7a9, Selenbp1, Pabir1, Eif4g2, Slc37a4, Cycs, RGD1565157, Itih4, Cyp1a1, Gatad2b, Usp2, Ccng1, Suclg1, Rida, Kcnt1, Rps6, Acly, Psmb10, Amacr, Katnbl1, Fasn, Abtb2, Rpsa, Vkorc1, Phb2,
Hspa8, Hp, Emc3, Septin5, Copg1, Canx, Tmt1a, Mpc1, Ppp4r3a, Mrps5, Ldhal1, Dio1, Arl1, Eif2s2, Inhbe, Slc27a2, Tsku, Gldc, Pdk1, Tmem14c, Cdo1, Kti12, Serpina3n, Ptpn7, Hmgcs1,
Slc25a3, Cyp7a1, Mgat3, Rab5if, Scn4a, Aox1, C4bpa, Echs1, Serf2, Lage3, Fmo3, Selenop, Serpina3m, Ndufb7, Mvd, Rpl10a, Pfdn1, Bet1, Jagn1, Pfdn5, Atp5pb, Gck, Ghdc, RGD1561181, Tacr1,
Selenof, Hspg2, Pgrmc1, Mcee, Uso1, Dusp2, Timm13, Slc4a1, Foxa3, Nedd4, Rrp7a, Tmem126a, Baat, Akr1d1, Serpind1, Mag, C18h18orf32, Ube2b, Serping1, Il6r, Tfg, Cox7b, Slc31a1, Fads2, Srsf5,
Lss, Fmo5, Tfrc, Cxcl1, Dmac1, Nsdhl, Papss1, Erlin1, Zfp354a, Cpq, Dnajc3, Sdhd, Hsd17b2, Trnt1, Hmgcr, Azgp1, Rdh16, Ran, Ebp, Acsl1, Apoc1, Ak2, C4bpb, Sdhb, Thada,
Slc25a33, Hspb3, P2rx2, Adra1b, Hprt1, Cd302, Rpl10, Iah1, Pgk1, Rnd2, Rai14, Babam2, Hadhb, Tst, P4hb, Vipr1, Nsun2, Itih3, Pld2, Mtus1, Ldha, Tm4sf4, Enpp2, Mapk14, Me1,
Mtarc1, Pnp, Perp, Anapc2, Naxd, Cisd1, Asxl1, Eci3, Pfkfb1, Cd36, Msmo1, Ddx24, Smim14, Uox, Ibsp, Cyb5a, Sult2a1, Stat3, Ugp2, Nlgn2, Mrpl14, Abcb6, Khk, Pola2, Hspa5,
Serp1, Rps19, Herpud1, Pdia4, Pip5k1c, Gspt1, Nit2, Dstn, Sars1, Rps15, Gpha2, Cox5a, Glod5, Tmem256, Pyroxd2, Pigr, Pcmtd2, Sult1e1, Peli1, C3, Kcna2, Uqcrh, Mrps33, Asic3, Cyp2e1,
Fh, Cmpk1, Hadh, Cbr4, Fgb, Tnf, Pcsk7, Alpk3, Serpini2, Slc2a5, Shmt2, Kmt2b, Araf, Fads1, Mllt6, Pecr, Ammecr1l, Prodh2, Nptxr, Med1, Dpyd, Npc2, Cyp2c11, Orm1, Akr1c14,
Dapk1, Sert1, Lsm5, Ppm1f, Gdf15, Atp5mc3, Slk, Smad5, Bkgd

Down-regulated or lower (291):
Aadat, Abcb11, Acaa1b, Acaa2, Acadm, Acadvl, Acp2, Acsl4, Acta2, Adi1, Adtrp, Agt, Aif1, Akr1a1, Akr7a3, Alad, Alb, Aldh3a2, Aldh6a1, Amfr, Anapc5, Ang, Ankrd13c, Apcs, Apoa1,
Apoa2, Apoa5, Apoe, Arf5, Arg1, Arhgef19, As3mt, Asgr1, Atp6v1h, Bach1, Bcas2, Bnip3l, Bsg, Btf3, C1qa, C1qb, C1qbp, C2, C9, Ca3, Carhsp1, Cavin3, Ccl6, Cd14, Cd74,
Cdc42, Cdc50a, Cdv3l1, Cfl1, Cideb, Clpx, Clu, Cnppd1, Coa5, Col18a1, Copb2, Cops9, Cox19, Cpb2, Creg1, Ctsh, Ctsl, Cuta, Cxxc5, Cyp1a2, Cyp2c22, Cyp2f4, Cyp3a23-3a1, Cyp51, Dcxr,
Decr1, Degs1, Depp1, Dlc1, Dnajc9, Dpys, Eef2, Egfr, Ei24, Enpep, Ephx1, Ephx2, Etfb, Ethe1, F10, Fabp1, Fabp7, Fam162a, Fbl, Fbxo9, Fbxw5, Fcgrt, Fetub, Ftcd, Fth1,
Furin, G0s2, G6pc1, Gabarap, Gbe1, Gc, Gchfr, Gckr, Gjb1, Gk, Glul, Gnb1, Gnmt, Grhpr, Grpel1, Gsta2, Gstm1, Gsta3, Gstt3, Guk1, H1f0, Haao, Hand1, Hhex, Hrg, HSD3B,
Icam1, Id2, Ier2, Immt, Insig2, Irak1, Isca2, Kank1, Kat2b, Kdelr2, Kynu, Lamp2, Lamtor1, Lamtor2, Lcat, Lhpp, Lipc, LOC100910973, LOC685548, Lrpprc, Lyve1, Macrod1, Macroh2a1, Mal2, Map2k5,
Marchf6, Masp2, Mat1a, Mbl1, Med25, Mgmt, Mgst1, Mif, Mpst, Mrpl41, Mrps24, Mrps35, Mrps7, Msrb1, Mst1, Mxd4, Ncln, Ndufa3, Ndufa5, Ndufs2, Ndufs7, Nedd8, Nfe2l2, Nfib, Ninj1,
Nipsnap1, Nipsnap3a, Nme2, Nme3, Notch2, Nr1h4, Nr1i2, Nrep, Os9, Osgin1, Otc, Pdia3, Pemt, Pgam1, Pgap2, Pgcka1, Plbd2, Plg, Plpp3, Pnrc1, Pon1, Pon2, Ppp1r3c, Prdx1, Prdx4,
Prelid1, Prkd3, Proc, Prph, Psma2, Psma4, Psma6, Psmb7, Psmd12, Psmd6, Psme1, Psme2, Psme4, Psmg1, Pts, Pttg1ip, Pxmp2, Rack1, Rbis, Rbm8a, Rbp1, Rdh7, Retsat, RGD1564906, Rnase4,
Rnf128, Rnf19a, Rnls, Rpl12, Rpl32, Rpl6, Rps10, Rps11, Rps20, Rps3a, Rps8, Sccpdh, Sdc2, Secisbp2l, Selenow, Serpina10, Shfl, Sigmar1, Slc16a1, Slc22a1, Slc22a7, Slc25a30, Slc39a4, Slc39a8, Slc40a1,
Slco2b1, Snrpel1, Sod1, Sod2, Sparc, Spp2, Stac3, Stmn1, Stt3b, Sub1, Sult1a1, Swi5, Tardbp, Tent2, Tgoln2, Tmbim6, Tmed9, Tmem176a, Tmem205, Tmem50a, Tns1, Tob2, Tpt1, Tuba1b, Txn1,
Ugt2b15, Upb1, Urod, Use1, Vegfa, Wbp1l, Wbp2, Wdr12, Wfdc2, Wsb2, Xylb, Yipf1, Ypel3, Zfp36l1, Znrf1

Set: Chlorambucil-4.5 mg/kg in Corn Oil-Rat-Liver-0.25d
